CAMP ANALOG
Homo sapiens, PTMsigDB

Category: sites that change under a treatment, curated by PhosphoSitePlus

Proteins with sites that go up (9):
- ALOX5 (arachidonate 5-lipoxygenase): S524 up; PMID 16230355, 26210919
- GSK3B (glycogen synthase kinase 3 beta): S9 up; PMID 11035810, 12167628
- RARA (retinoic acid receptor alpha): S369 up; PMID 20215566, 23382200
- CREB1 (cAMP responsive element binding protein 1): S133 up; PMID 16185843, 17696880, 11085926, 20562110
- VASP (vasodilator stimulated phosphoprotein): S157 up; PMID 15265792, 7925440
- PDE3A (phosphodiesterase 3A): S312 up; PMID 19261611, 24248367
- PTPN7 (protein tyrosine phosphatase non-receptor type 7): S44 up; PMID 10559944, 14613483
- SLC4A4 (solute carrier family 4 member 4): S1026 up; PMID 12411514, 12730338
- SOX9 (SRY-box transcription factor 9): S181 up; PMID 10805756, 15889150
